# IL36RN

Organism: Homo sapiens
Source: Harmonizome dataset LINCS L1000 CMAP CRISPR Knockout Consensus Signatures
Set type: gene perturbation
Association: gene-gene associations by differential expression of gene A following perturbation of gene B
Measurement: gene expression by L1000 assay

interleukin 36 receptor antagonist. The protein encoded by this gene is a member of the interleukin 1 cytokine family. This cytokine was shown to specifically inhibit the activation of NF-kappaB induced by interleukin 1 family, member 6 (IL1F6). This gene and eight other interleukin 1 family genes form a cytokine gene cluster on chromosome 2. Two alternatively spliced transcript variants encoding the same protein have been reported. [provided by RefSeq, Jul 2008] (NCBI Entrez Gene Database, 26525)

Increased expression (250):
LTF G0S2 ARID4A SSBP2 AKAP12 LCN2 ATP6V1D S100A8 DKK1 LYZ IGFBP2 C7 S100P ALDH1A3 TCN1 FABP4 NIBAN1 HBB CXCL12 DEFB1 ADH1B SLPI AK4 S100A9 CXCL8
CSRP3 TSPAN8 BMP4 SRPX TSPYL5 NMU CFI PTGS2 CSTA PRKAR2B MMD CHRDL1 IGFBP5 FUT8 SERPINB5 MGP PCOLCE2 C1R PLBD1 ANXA3 FHL1 MUC5AC UCHL1 SFRP1 LGALS13
H2AC6 CRABP2 GGH ERGIC2 CLTB HIGD1A AOX1 CTSG MEN1 RAD23B LTB MAL MDK ADIPOQ SERPINE2 NRN1 FABP5 IL6ST CYP1B1 MT1F AMDHD2 NSG1 PHLDA1 FLRT3 PDLIM4
SLC5A6 CARHSP1 CD3D CHAC1 FCER1A CA2 ALG5 S100A12 ZMAT3 MECOM BEX3 DEFA4 GYPC LY96 TNFAIP8 MT1M SORBS1 PRSS3 CRISP3 GEM HS2ST1 GATM PDZK1IP1 ALDH2 STEAP1
MT1H CD2 ALDH3A1 EAPP POLR2D RRS1 LAGE3 RNF167 ANXA1 LY6D H1-0 GPRC5A STK17A LSM1 KYAT3 EFEMP1 MRPS16 TCEAL9 NHS JPT1 RASGRP1 CETN2 CNTN1 GUK1 OAT
MT1HL1 PPBP KRT15 RCAN1 PITX1 RPL26L1 PLN TMOD1 PLCB1 KRCC1 ITGAE CHI3L1 SLC6A14 MT1G MYL12A ANK2 DHRS3 MCOLN1 PCSK1N ALDOB BCL10 MSMO1 RRAGD CYP1A1 ATF3
PLIN1 GOLT1B FAM162A CNN1 MAT2B GPX7 ASS1 NRBF2 BST2 CAMP HOXC6 GTPBP8 RGS10 EMP1 IL1R1 SLC35A3 TWF2 HSD11B1 TACSTD2 CPVL OLFM4 SLC7A1 CALB1 IDH2 KLK10
ABCA8 MYO1C THYN1 HTR2B PIGP TOP1 EMC3 GSTM3 REEP1 RAP1B IL2RG BCL11B NELL2 ZNF410 MAX ATP6V0B RHCG POU2AF1 IL13RA2 PITX3 KRT13 PTGES ATP1A1 LOXL1 BMAL2
BEX4 GTF2E1 DCN ADH5 GSTP1 SRPRB CASP4 ATP5PD STOM ITK HDHD3 ALAD NFATC3 CD48 MED6 C1S ATP6V1G1 ADAM19 NDUFB5 LYVE1 UQCRH CYTH1 GNAI1 MT1X KDSR
PSCA UMOD TNFRSF12A PITPNC1 PHF11 ASH2L FKBP1B SPATS2 SERPINA3 CAPZA2 COL14A1 HLA-DPA1 MX1 RER1 HBD MEIS2 ZNF91 CD1C SERPINB1 PDCD4 SERPINB9 COX7A2L MED28 KLK6 CD96

Decreased expression (248):
MAP7, TCTA, NOTCH2NLA, PTPRD, SLC27A2, SIK1, TOX3, ANOS1, IRS2, TNS3, RRAGA, AGR2, KRT18, TSPAN4, CX3CR1, YBX3, TPSAB1, TNNT1, FASN, PLXND1, LGR4, CGA, ENTREP1, SERPINA1, PMP22,
CDC20, NAV2, FBN2, DDAH1, PON3, IKBKE, DKFZP586I1420, LDOC1, ZBTB20, FN1, NOTCH2, SEMA6A, PDHX, FAM13A, RIN2, AKR1B1, COL4A6, NNMT, FNDC3B, SLC39A6, MLLT3, ADGRF5, POSTN, UBR4, PTP4A3,
STK26, FIS1, WASHC4, ADAM28, CACNA1D, KCNS3, TTC17, MMP13, MBOAT7, SLC29A1, KIAA0930, DAPK1, GGT1, SERPINA6, VEGFA, DHCR7, TSPAN12, MAP3K5, NCOR2, GAB2, ACD, KBTBD11, DAAM2, MCM5, PPP4R3A,
MB, SNHG14, TTN, EPB41L3, FOCAD, AGAP1, CPA3, ST3GAL5, PLXNB2, HPN, AGTR1, HMGB2, ADCY2, BCAT2, PLCB3, DTX4, NDRG1, FRY, SPEN, HSPB8, KCNN2, GJA1, HAL, QKI, LOXL2,
DOCK4, MTCL1, OTUB1, FOXM1, SERPINI1, GRB7, MLEC, C1QA, ANKRD28, EXOSC10, LRRC15, PPFIA1, WDR6, IGHMBP2, ADCY1, GNA11, PHKA2, CPB1, AXL, SCGB1D2, DAB2, EXT1, SNRPA, TGM2, RTN2,
IGSF1, WDR13, PPP3CA, SEMA5A, HOXD1, PPP1R9A, CHN1, WWP2, MAGEA3, SNX10, MYLIP, NBPF10, IDO1, FGFR3, KCTD14, ITPK1, MAST4, PHIP, XIC, DCTN1, RNF19B, SLCO4C1, CTBP2, TMEM176B, GOLGA8H,
APLP2, PLSCR3, PLPP2, CYB5R3, CCDC86, ZMIZ1, DICER1, BAZ2A, TCF7L2, HMGB3, NOX1, MMP1, DYNLL1, SLC20A1, COL1A2, MCTP2, PNISR, COL2A1, COL4A3, GAA, GPRC5B, RSF1, NCOR1, TSC2, PCDH17,
PAK1, TBC1D12, COL3A1, ACO2, SPG7, PI15, PIN1, FARP1, PRPF8, SCGN, AP3D1, ST18, CDKN2A, UGT2B17, GGTLC1, COL4A5, MFAP2, SPON2, COG7, HNRNPA2B1, USP9Y, DNAJC12, MID1, RABEP2, MRPS30,
ARID1A, DOCK9, AQP1, CCDC88A, CIT, ARHGEF40, ARHGAP17, NR1H3, GUSB, TRAF3IP2, COL10A1, ADGRE1, PMM2, MCM7, LIMCH1, C1QB, MACF1, CREB3L2, NR2F6, TULP4, PPP1R14B, CD163, ENPP1, GALNT14, PAWR,
ZNF580, STX6, MYO1D, EPCAM, PGAP3, SF3A2, OLFML2A, FAM110B, EIF1AY, TARDBP, TTC39A, PARVB, TGFB1, PRC1, SOX13, MYB, PDE10A, EXPH5, GRIA2, ZNF331, TIMM13, NF1, CASD1

Link: https://ncbi.nlm.nih.gov/gene/26525
